Organism: Homo sapiens
Source: Enrichr library LINCS L1000 Chem Pert
Set type: genes differentially expressed after treatment with a drug or compound
Resource: https://clue.io/

Up-regulated or higher (30):
- HSPG2 (heparan sulfate proteoglycan 2)
- GH1 (growth hormone 1)
- CD33 (CD33 molecule)
- CRIM1 (cysteine rich transmembrane BMP regulator 1)
- AFF1 (ALF transcription elongation factor 1)
- ATXN1 (ataxin 1)
- PTPRC (protein tyrosine phosphatase receptor type C)
- ERLIN1 (ER lipid raft associated 1)
- CDHR1 (cadherin related family member 1)
- ART3 (ADP-ribosyltransferase 3 (inactive))
- CCDC92 (coiled-coil domain containing 92)
- OR10J1 (olfactory receptor family 10 subfamily J member 1)
- IDUA (alpha-L-iduronidase)
- AMDHD2 (amidohydrolase domain containing 2)
- PTK2B (protein tyrosine kinase 2 beta)
- AMIGO2 (adhesion molecule with Ig like domain 2)
- AKT3 (AKT serine/threonine kinase 3)
- BTBD8 (BTB domain containing 8)
- TIPARP (TCDD inducible poly(ADP-ribose) polymerase)
- BTD (biotinidase)
- ATP2B2 (ATPase plasma membrane Ca2+ transporting 2)
- C6orf62 (chromosome 6 open reading frame 62)
- USP14 (ubiquitin specific peptidase 14)
- ADCY2 (adenylate cyclase 2)
- CACNA1I (calcium voltage-gated channel subunit alpha1 I)
- H2AC11 (H2A clustered histone 11)
- NTRK2 (neurotrophic receptor tyrosine kinase 2)
- L1CAM (L1 cell adhesion molecule)
- PPWD1 (peptidylprolyl isomerase domain and WD repeat containing 1)
- APBB2 (amyloid beta precursor protein binding family B member 2)

Down-regulated or lower (37):
ASPN, ATG9A, ATRAID, AURKA, BABAM2, BCAT1, BEND5, BID, BTN3A3, BUB1, CAPNS1, CAPRIN1, CD8B, CREB3L1, CSNK1A1, DHRS12, DIMT1, EID1, ERBIN, GAPDH, HEY1, HNRNPH2, HRC, MOG, MPP3,
MYCBP, NFKBIA, NRG1, P2RY13, PTMA, RELB, RPL31, YWHAE, ZWILCH, ZWINT, ZXDB, ZXDC

Gene list: CPC010 MCF7 24H-BRD-K00541156-10.0
